Set: Genes Up-Regulated In Oligodendrocytes Of HD Patients Vs Control PMID32681824
Species: Homo sapiens
Database: Enrichr library HDSigDB Human 2021
Study: PMID:32681824
Set type: gene signatures collected for Huntington's disease research
Resource: https://www.hdinhd.org/

Genes (342):
ABCA6 ABCA9 ACSBG1 ADAM10 ADAMTSL3 ADGRB3 ADIPOR2 AEBP2 AGO2 AGTPBP1 AKT3 ALCAM ALDH3A2 AMER2 ANAPC16 ANLN APOLD1 ARAP2 ARFGEF3 ARHGAP17 ARHGAP22 ARHGAP23 ARID1B ARID4B ARMH4
ARRB1 ASH1L ATG4C ATP8A1 ATXN1 BBS2 BBS9 BBX BCAS3 BCL2 BCL2L1 BOK C8orf44-SGK3 CAB39L CADM1 CAMK2D CAMKMT CCP110 CDH20 CDH8 CDK17 CDK19 CDKAL1 CDKL1 CEP128
CEP170 CERS4 CHORDC1 CLASP1 CLIP2 CLIP4 CLMN CNOT2 CNTNAP4 COL18A1 COL19A1 CORO2B CPEB2 CPEB3 CPM CPOX CPQ CREBBP CREBRF CSMD1 CTNNA1 CUX1 DCC DENND1A DEPTOR
DIP2B DIP2C DNAJB1 DNAJB2 DNM3 DOCK10 DOCK5 DPP10 DPYD DPYSL5 DST DYRK1A EDIL3 EFHD1 EFR3B EHBP1 ELF2 ELMO1 EML2 ENOX1 EPB41L2 EPHB2 ERBIN FAM171A1 FANCC
FBXO32 FDFT1 FHIT FKBP5 FMNL2 FOXP1 FRYL FTO FUT9 FXR1 GAB1 GDAP1 GFAP GPHN GRIA4 GRID2 GRM3 GULP1 HDAC9 HERC4 HIBCH HMGB1 HNRNPU HSP90AA1 HSP90AA4P
HSPB1 HSPH1 IGF1R INF2 INO80D INSR IRAK2 IRS2 ITGA2 ITPKB ITPR1 JADE2 JAKMIP2 JAKMIP3 KANSL1 KANSL1L KCNIP3 KCNMB4 KCTD8 KDM4C KIF5C KIF6 KIRREL3 KLF9 KLHL24
KLHL3 KLHL32 KMT2C L3MBTL4 LAMA2 LDLRAD3 LENG8 LGR4 LIFR LINGO1 LPP LRP1B LRP2 LRRC1 LRRN1 LSS MAGI2 MAML3 MAN2A1 MAP2K4 MAP4K5 MAPT MBNL1 MED13 MEGF10
MIB1 MICAL3 MKLN1 MPDZ MRPS6 MSI2 MT-ATP6 MT-CO2 MT-CO3 MT-CYB MT-ND1 MT-ND2 MT-ND3 MT-ND4 MT-ND4L MT-ND5 MVB12B MYO9B MYRIP NALCN NAV2 NBEA NCAM1 NCAM2 NCOA7
NDUFAF6 NEGR1 NFIA NFIB NFKB1 NFKBIZ NKAIN2 NSMCE2 NT5DC1 NUFIP2 P3H2 PACS2 PAPOLA PCDH9 PCGF5 PCSK6 PDK4 PDS5A PDS5B PEX5L PHF21A PHLPP1 PIAS1 PIEZO2 PIP4K2A
PLA2G4C PLCG2 PLCL1 PLPP4 PPM1H PPM1K PPP1R9A PRKCA PRKCE PRKD1 PRKN PRKX PRKY PRRC2C PRUNE2 PTGES3 PTPRK QKI RAB30 RALGAPA2 RANGAP1 RAPGEF3 RASGEF1B RASGRF1 RASGRP3
RELN RFX3 RHOBTB1 RHOBTB3 RNF217 RNF220 RPS6KA5 RTN1 RUFY3 SASH1 SEM1 SEMA3C SEMA4B SFMBT2 SGIP1 SGK1 SGK3 SH3KBP1 SIPA1L3 SLC22A23 SLC26A3 SLC27A6 SLC30A10 SLC35E3 SLC39A11
SLC44A1 SLC5A11 SLC6A15 SLCO1A2 SMYD3 SNX24 SOBP SORBS1 SORCS2 SORL1 SORT1 SPOCK3 SSBP2 SSH2 ST6GALNAC3 STAG1 STIP1 SYNJ2 TANC1 TBC1D5 TCF12 TCF4 TCF7L2 TCP11L2 TIAM2
TLE4 TMCC2 TMEM117 TMEM132C TMTC2 TNRC6B TOX3 TPD52 TSEN15 TSLIG1 TXNIP UBE2D3 UBE2R2 UBE4B UHRF2 UMAD1 USP31 USP32 USP34 USP47 USP6 UTP23 VTI1A WDFY3 WWOX
XPO1 XYLT1 YPEL2 ZBTB16 ZBTB20 ZCCHC2 ZCCHC7 ZDHHC11 ZDHHC11B ZDHHC20 ZER1 ZFAND3 ZMYND8 ZNF483 ZNF521 ZNF652 ZSWIM6
